Gene set: SBI-0640756_HOP62
Species: Homo sapiens
Database: Harmonizome dataset Tahoe Therapeutics Tahoe 100M Perturbation Atlas
Description: SBI-0640756 perturbation in HOP62 cell line (Tahoe Therapeutics)
Set type: drug perturbation
Association: gene-drug perturbation associations by differential expression of gene following drug perturbation
Measurement: gene expression by RNA-seq

Increased expression (100):
KCNMA1 HSP90AB1 STC1 AKAP12 JARID2 HSP90B1 ENO1 RPS6 MAP1B CALM1 EGR1 RPL12 VIM SQSTM1 INTS6 RPL4 EIF1 RPL37A FTL GBE1 LAMB3 ANGPTL4 EGFR PLAUR KTN1
RPS12 PTPRM ANKRD12 RACK1 NFAT5 MT2A RPS8 PRRC2C RABGEF1 IL11 TTC3 TIMP1 RPL35A PTMA NDRG1 PPP1R15A RPS3 ENO2 GOLGA4 ANKRD11 WSB1 KMT2C RPS19 HLA-B CTNNA1
CXCL8 TMSB10 SRRM2 NAP1L1 ARHGAP5 RPL9 OGA SEPTIN9 CAPN2 ABL2 SCFD1 TPI1 NACA RUNX3 ATF4 FERMT2 SLC25A37 BACE2 RPL26 FTH1 RPS17 EIF2S2 RPS27 RPS13 IGFBP3
LOC102724023 LDHA EEF1D SP100 RPL34 COL7A1 RCOR1 SLC30A1 PLAGL1 RAI14 HNRNPDL HOMER1 RPL13A AHRR EEF2 PFKFB4 RBM39 GARS1 MYO1D DTNA RPL19 ZSWIM6 RPL31 HDAC9 RPL5

Decreased expression (100):
GAPDH, FN1, FNDC3B, SERPINE1, TOP2A, EXT1, CENPF, TRIO, ANKRD28, TENM2, SMAD3, SBF2, CCND1, KCNQ5, ZBTB20, DCBLD2, KLF7, CDCP1, CD109, ACTG1, ACTN4, TEAD1, VEGFC, NUCKS1, ASPM,
GLIS3, PDE10A, TPX2, IL1RAPL1, UACA, CALU, SMC4, DIAPH2, MKI67, PTK2, GNB1, ETV6, RAB1A, ERRFI1, PLOD2, ANLN, TUBB, COL6A2, KDM2A, ANTXR2, RRM2, COL6A1, PRKDC, ANTXR1, COL1A1,
EFNA5, ST3GAL3, SLC5A3, ZMYND8, FSTL1, MYO10, YWHAQ, PTPRG, MSN, SPATS2L, PTPN14, MAP4K4, PRR11, GRB10, HMGA2, SDK1, CEP112, RASSF8, RICTOR, ASAP1, NAV1, AHNAK, SGO2, ZFR, ATP13A3,
NSD2, CDK14, PTPRJ, RHOA, SYAP1, BICD1, RNF149, TANC2, ADAM9, EEF1A1, ZC3HAV1, TBC1D5, TUBA1B, PPP2CA, LSM14A, RIN2, TPM1, NALF1, SP3, MIS18BP1, PITPNC1, BPNT2, FTO, HP1BP3, FRYL
